Gene set: sirolimus-6940
Species: Homo sapiens
Database: Harmonizome dataset CMAP Signatures of Differentially Expressed Genes for Small Molecules
Set type: small molecule perturbation
Association: gene-small molecule associations by differential expression of gene following small molecule perturbation
Measurement: gene expression by microarray

Increased expression (98):
ABHD2, ACAD10, ACTA1, ADD2, ALOX15, ANK3, ARHGDIG, ASTN2, BLTP1, C9orf40, CAMK2B, CCN1, CCNG2, CDKL1, CFLAR, CPE, CRLF1, DSTYK, DUSP9, DXO, EDNRA, ELL2, EMP3, FASTKD4, FBXL6,
FCMR, GLI3, H2AC13, H2BC11, HBP1, HBS1L, IDS, INPP5K, IQCE, JMJD4, KCNK15, LBX1, LCP1, LILRB3, LINC00339, LRRC37A3, LUZP1, LUZP4, MAFF, MAN1A1, MAP2K5, MAP2K7, MAPK11, MOG, MST1L,
MTNAP1, MYOF, NEAT1, OAS2, PELI1, PLEKHA6, PLEKHB1, PLIN2, POLL, RBM12B-AS1, RER1, RGS10, RPLP2, SCARB1, SCUBE2, SEMA4D, SGCD, SIK1, SIVA1, SIX2, SKIC8, SLC19A1, SLC41A3, SLC8B1, SMARCA2,
SPINK2, SPSB3, STIM1, STOML1, STX7, TCP11L1, THAP3, TK2, TMC7, TMEFF1, TMEM231, TMEM63A, TOP6BL, TUBA3C, TXNIP, VAMP1, VPS9D1, WHRN, WIZ, YLPM1, ZFP69B, ZNF302, ZNF45

Decreased expression (98):
- WRN (WRN RecQ like helicase)
- TMEM39B (transmembrane protein 39B)
- B3GNT2 (UDP-GlcNAc:betaGal beta-1,3-N-acetylglucosaminyltransferase 2)
- PPM1H (protein phosphatase, Mg2+/Mn2+ dependent 1H)
- POLR1G (RNA polymerase I subunit G)
- ZNF767P (zinc finger family member 767, pseudogene)
- SOAT1 (sterol O-acyltransferase 1)
- CNNM4 (cyclin and CBS domain divalent metal cation transport mediator 4)
- MACO1 (macoilin 1)
- TIMM9 (translocase of inner mitochondrial membrane 9)
- ODF2 (outer dense fiber of sperm tails 2)
- MED22 (mediator complex subunit 22)
- POR (cytochrome p450 oxidoreductase)
- CRY1 (cryptochrome circadian regulator 1)
- KLHL2 (kelch like family member 2)
- MAFG (MAF bZIP transcription factor G)
- FIP1L1 (factor interacting with PAPOLA and CPSF1)
- COCH (cochlin)
- XRCC3 (X-ray repair cross complementing 3)
- MOSPD3 (motile sperm domain containing 3)
- TSSC4 (tumor suppressing subtransferable candidate 4)
- ZNF665 (zinc finger protein 665)
- IRF9 (interferon regulatory factor 9)
- LGALS3BP (galectin 3 binding protein)
- TAF13 (TATA-box binding protein associated factor 13)
- CEP97 (centrosomal protein 97)
- MFHAS1 (multifunctional ROCO family signaling regulator 1)
- GALE (UDP-galactose-4-epimerase)
- CENPT (centromere protein T)
- RRP9 (ribosomal RNA processing 9, U3 small nucleolar RNA binding protein)
- AAAS (aladin WD repeat nucleoporin)
- DHX57 (DExH-box helicase 57)
- CYP27B1 (cytochrome P450 family 27 subfamily B member 1)
- DDA1 (DET1 and DDB1 associated 1)
- MBOAT2 (membrane bound glycerophospholipid O-acyltransferase 2)
- LRP5 (LDL receptor related protein 5)
- DDX54 (DEAD-box helicase 54)
- POTEKP (POTE ankyrin domain family member K, pseudogene)
- C10orf88 (chromosome 10 open reading frame 88)
- FXN (frataxin)
- SPAG1 (sperm associated antigen 1)
- ASAP1 (ArfGAP with SH3 domain, ankyrin repeat and PH domain 1)
- CHUK (component of inhibitor of nuclear factor kappa B kinase complex)
- TUBA4A (tubulin alpha 4a)
- ACIN1 (apoptotic chromatin condensation inducer 1)
- METTL2B (methyltransferase 2B, tRNA N3-cytidine)
- MIR22HG (MIR22 host gene)
- TMEM254 (transmembrane protein 254)
- SMAD7 (SMAD family member 7)
- VASH2 (vasohibin 2)
- RASSF1 (Ras association domain family member 1)
- CTNNBL1 (catenin beta like 1)
- ANKZF1 (ankyrin repeat and zinc finger peptidyl tRNA hydrolase 1)
- FAM216A (family with sequence similarity 216 member A)
- PHLDA2 (pleckstrin homology like domain family A member 2)
- TAF1A (TATA-box binding protein associated factor, RNA polymerase I subunit A)
- TNFSF13 (TNF superfamily member 13)
- ZNF324 (zinc finger protein 324)
- MED24 (mediator complex subunit 24)
- FAM53B (family with sequence similarity 53 member B)
- CDKN2AIP (CDKN2A interacting protein)
- HOXC13 (homeobox C13)
- UAP1L1 (UDP-N-acetylglucosamine pyrophosphorylase 1 like 1)
- MICALL2 (MICAL like 2)
- DEAF1 (DEAF1 transcription factor)
- NECAP1 (NECAP endocytosis associated 1)
- TMEM115 (transmembrane protein 115)
- KCNN4 (potassium calcium-activated channel subfamily N member 4)
- BBS7 (Bardet-Biedl syndrome 7)
- PRELID3B (PRELI domain containing 3B)
- MUL1 (mitochondrial E3 ubiquitin protein ligase 1)
- ATF4 (activating transcription factor 4)
- STIMATE (STIM activating enhancer)
- SNUPN (snurportin 1)
- MANEA (mannosidase endo-alpha)
- GNL2 (G protein nucleolar 2)
- CASP3 (caspase 3)
- PIBF1 (progesterone immunomodulatory binding factor 1)
- USP6NL (USP6 N-terminal like)
- TSPAN14 (tetraspanin 14)
- RNF111 (ring finger protein 111)
- GTF2H2B (general transcription factor IIH subunit 2B (pseudogene))
- FLT4 (fms related receptor tyrosine kinase 4)
- ATAD3A (ATPase family AAA domain containing 3A)
- PIGA (phosphatidylinositol glycan anchor biosynthesis class A)
- DVL1 (dishevelled segment polarity protein 1)
- EHD3 (EH domain containing 3)
- MAP7D1 (MAP7 domain containing 1)
- AP3M2 (adaptor related protein complex 3 subunit mu 2)
- H2AC14 (H2A clustered histone 14)
- ASB9 (ankyrin repeat and SOCS box containing 9)
- LINS1 (lines homolog 1)
- TEX264 (testis expressed 264, ER-phagy receptor)
- HEATR3 (HEAT repeat containing 3)
- GTF2A1 (general transcription factor IIA subunit 1)
- TPTE (transmembrane phosphatase with tensin homology)
- P2RY6 (pyrimidinergic receptor P2Y6)
- MORC3 (MORC family CW-type zinc finger 3)
